Acetaminophen-486 mg/kg in Corn Oil-Rat-Liver-0.25d
Rattus norvegicus, Enrichr library DrugMatrix

Set type: genes differentially expressed in rat or human cells and tissues after a compound
Resource: https://ntp.niehs.nih.gov/drugmatrix/

Up-regulated or higher (296):
Psma5 Csad Depp1 Cstb Reep6 C9 Cmbl Cox7b Kynu Urah Insig2 Mfsd2a Acaa1b Degs1 Usp3 Fmo1 Apoe Ahcy Slc2a2 St3gal6 Gabarap Rcl1 Gck Apoa1 Rps19
Tcp1 Amacr Gclm Atp5po Slc22a1 Prdx4 Cpn1 Mrpl28 Dclre1a Rpl32 RGD1561181 Nedd8 Dnajc12 Nedd4 Rps11 Mrpl11 Mrpl15 Swi5 Cyp17a1 Pcp4l1 Rheb Ttc1 Iah1 Tsc22d1 Vps29
Bud31 Cyp2c11 C18h18orf32 Copb2 Clpx Pah Tat Isca2 Hmox1 Pmpca Ppcs Klf15 Uox Bsg Ephx1 Ugt2b15 Psph Stmp1 Ube2f Selenbp1 Emc3 Tnfrsf1a Dram2 Commd6 Sec22b
Eif2s2 Herpud1 Ostf1 Pole4 RGD1563521 Sdf2l1 Gdf15 Psma6 Cpb2 Ccdc126 Uso1 Lamp1 Clpp Hspa8 Cox19 Kgd4 Eif4ebp1 Ugp2 Alb Sds Msrb1 Gemin6 Gstm1 Gsta3 Tsku Tmem14c
Pdrg1 Cyp2c6 Slc40a1 Larp4b Gc Zfp354a Coq10a Pnpla2 Cyp2e1 Dmac1 Marchf6 Churc1 Pxmp4 Srxn1 Cdo1 Sult2a1 Fam98a Ppp1cc Fcna Cpt1a Ciao2a Fabp7 LOC100912041 Psme1 Sec11a
Rps3a Acox1 Ifrd1 Yars1 Plac8 Lars1 Polr2i Acadl Mrpl17 Araf Dnajc15 Tmt1a Pitpnb Rps10 Asns Slc38a2 Cib1 Gnpnat1 Mgst1 Glyatl2 Col18a1 Zeb1 Arl4a Atp5pb Mat1a
Ppp1r3c C5h1orf50 Ipo7 Pgam1 Akr7a3 Puf60 Hprt1 Cyb5a Slco2b1 Jagn1 Lgals8 Sdc2 Polg2 Slc7a9 Nit1 Nupr1 UGT1A6 Gstt3 Rps15 Cyp2a2 Ndufa5 Dpys Rps6 Slc25a33 Pc
Bnip1 Rps17 Gars1 Slc3a2 Babam2 Acsl4 Unc50 Eif4a1 Nudt7 Hacl1 Stbd1 Creg1 Uqcrh Atp6v1c1 Psmc4 Nit2 Sephs2 Eef1b2 Fmo3 Timcc Zfp189 Jtb Ndufb8 Psmb3 Chac1
Tmem126a Nqo1 Rbm25l1 Ndufb7 Clk4 Pbld1 Cox7a2l Mat2b Iars1 Pnp Ubl4a Cd302 G0s2 Cox14 Serpina3m Eif2s1 Ugdh Akr1d1 Psmd5 Gar1 Hmgcr Rpl23 Cmc1 Cela1 Cavin3
Hspe1 Osbpl9 Atp5mf Rpl10a Hspb8 Naxe Gtf2b Bzw1 Enpp2 Tmem256 Igfbp3 Sparc Aif1 Serpina3n Cops9 Selenop Serpind1 Bola1 Rbp1 Btf3 Nob1 Rps8 Ces1c Pfdn1 Ctsl
Gclc Apoa2 Timm13 H1f0 Cisd1 Eif3g LOC302085 Atp5mc3 Psmg1 Selenof Hsd3b7 Nsa2 Ube2b Ccdc47 C17h6orf62-ps1 Slc22a7 Pon1 Vps25 Use1 Gadd45a Erlin1 Cnppd1 Fh Tbce Gpat4
Mcee Retreg1 Npm1 Mtarc2 Map2k5 Acaa2 Txn1 Sar1b Mrpl18 Rack1 Rnf139 Pgrmc1 C1h11orf58 Srsf5 LOC679725 Tsen15 Psmd12 Tsc22d3 RGD1564906 Nr0b2

Down-regulated or lower (304):
Aadat, Abcb11, Abhd14b, Acly, Acox2, Acp2, Acsl1, Acss2, Acta2, Adh1c, Adi1, Adipor2, Adora3, Adtrp, Auh, Agxt2, Ak3, Akap4, Alad, Aldh3a2, Aldh6a1, Anapc5, Ankrd13c, Anp32a, Apcs,
Apoa5, Apoc1, Arf4, Arhgef19, Asgr1, Asic3, Atp5f1a, Atp5f1c, Atp5f1d, Atp5mc1, Avpr1a, Azgp1, Banf1, Bckdhb, Bkgd, Bmp1, C13h1orf115, C1qa, C1qb, C1s, C2, C3, C4bpb, Ca3, Capn15,
Carhsp1, Ccl6, Ccng1, Cd74, Cdc50a, Cdh1, Cdip1, CES5, Cfl1, Chpt1, Cideb, Clp1, Cmpk1, Comt, Cox5a, Cp, Crot, Ctdsp1, Cth, Ctsc, Ctsh, Cxcl12, Cxxc5, Cyp1a2, Cyp2f4,
Cyp3a18, Cyp3a23-3a1, Cyp4f6, Cyp51, Cyp7a1, Dcxr, Ddx6, Decr1, Dhtkd1, Dlc1, Dmgdh, Dnpep, Dusp7, Ebpl, Eci3, Ei24, Elp2, Enpp3, Ephx2, Esd, Etfb, Ethe1, F10, Faap24, Fabp1,
Fads1, Fads2, Fah, Fasn, Fbxw5, Fcgrt, Fdft1, Fetub, Fgb, Ftcd, Fth1, Fzd5, G6pc1, Gamt, Gbe1, Gckr, Gdi2, Ghdc, Gjb1, Glod5, Glul, Gne, Gnmt, Grhpr, Gucy1b2,
Haao, Hal, Hao2, Hibadh, Hmga2, Hmgcs1, Hnrnpm, Hp, Hrg, Hsd17b2, Hsd17b6, HSD3B, Hspa5, Icam1, Idi1, Inhbe, Inmt, Itih3, Itih4, Kank1, Katnbl1, Kcna2, Kdelr2, Lamp2, Lamtor2,
Lcat, Ldha, Ldhal1, Ldhd, Lhfpl3, Lipc, Lman1, LOC120101643, LOC120102456, LOC685548, Lrp1, Lrpprc, Macrod1, Mal2, Maob, Mbl1, Mdh2, Mgat3, Mgat4b, Mif, Mrps12, Mrps5, Msmo1, Mtarc1, Mvd,
Mvk, Mxd4, Myh9, Ndufa3, Ndufs2, Ndufs7, Ndufv2, Nfe2l2, Nherf1, Ninj1, Nipsnap1, Nipsnap3a, Nlgn2, Nme2, Nme3, Nptxr, Nr1h3, Nrep, Nsdhl, Nt5e, Oaf, Orm1, Os9, Otc, P4hb,
Pabir1, Pacc1, Pcbp1, Pck1, Pdia3, Pdia5, Pecr, Pemt, Perp, Pex5, Pgap6, Pgk1, Pgrmc2, Pigr, Pklr, Plau, Plbd2, Pld2, Plg, Plpp3, Pmvk, Pnrc1, Pon2, Popdc2, Proc,
Prph, Psma4, Psmb9, Pxmp2, Pyroxd2, Rai14, Rarres2, Rcbtb2, Retsat, RGD1565157, Rida, Rnase4, Rnf128, Rnf130, Rnf19a, Rpl10, Rpl18, Rpl29, Rpl39, Rpl6, Rrp7a, S100b, Sc5d, Scp2, Serpina10,
Serpini2, Shfl, Shmt2, Sigmar1, Slc22a18, Slc25a25, Slc25a30, Slc38a3, Smad5, Smim14, Spon2, Spp2, Srd5a1, Ssr2, Ssr3, Stac3, Stard10, Stat3, Stt3b, Suclg1, SULT1C1, Sult1e1, Tagln2, Tcea3, Tgm2,
Timm8a1, Tle5, Tmbim6, Tmed2, Tmed9, Tmem176a, Tmem183a, Tmem205, Tmem53, Tmem97, Tnfsf12, Tpt1, Tsen34, Tspan12, Tspan31, Ttc13, Tubb4b, Txnip, Upb1, Uqcrc2, Urod, Vegfa, Vps51, Vtn, Wbp1l,
Wsb2, Xirp1, Zfand6, Zfp36l1
